Citalopram (hydrobromide)_Panc 03.27
Homo sapiens, Harmonizome dataset Tahoe Therapeutics Tahoe 100M Perturbation Atlas

Citalopram (hydrobromide) perturbation in Panc 03.27 cell line (Tahoe Therapeutics)

Set type: drug perturbation
Association: gene-drug perturbation associations by differential expression of gene following drug perturbation
Measurement: gene expression by RNA-seq

Increased expression (100):
RACK1 EEF2 FTH1 EZR MT2A HNRNPH1 TSC22D2 DDIT4 CALR GSN RPL23 YBX1 HSPA5 NFIB ITGA3 PPP1R15A STT3A DLG1 FLNA IGFBP3 GNPDA1 RPS4X SLC25A5 KRT86 TNFAIP2
ANXA1 NUMA1 FKBP5 WFDC2 SCNN1A NIBAN2 FMNL2 MARCHF6 HPCAL1 MKRN1 SEC31A PRKAR1A FOS RAD23B YME1L1 CDC27 NME2 HDLBP FNBP4 ATP6AP2 TGFB2 SKAP2 EPS8 TIPARP TUBB
LIN7C CIRBP EIF2AK3 FUT8 SAFB2 TSC22D3 TRA2A RPS15A NPEPPS GANAB MT1X USP9X HILPDA CUL3 HUWE1 STC2 NEK6 PJA2 LRRC59 OSER1 UBAP2L TOP1 AP1G1 SF3B1 HYOU1
IFRD1 COPG1 SMC3 LCORL SUPT5H HNRNPC TACSTD2 RNF169 MKNK2 CEP250 MYLIP TPI1 GFPT1 SBNO2 RPL3 POLR2A SEC24C TMBIM6 BRWD1 DCTN1 SHROOM3 FOSB EFNA5 NOG ZFAND5

Decreased expression (100):
GAPDH ITGA2 DSG2 PARP14 ACTG1 RPS6 TPT1 STAT1 LAMA4 YWHAZ LAMC2 ANXA2 TMSB4X HSP90AA1 NPM1 RNF213 PLSCR1 PLAUR SVIL SQSTM1 RPS2 CDCP1 TXNIP TPM4 FNDC3B
SMAD3 CD44 CD2AP RIGI EIF4G2 HLA-B ZBTB20 IFIT3 MAML2 ZSWIM6 RPL19 RPS15 POTEF SMYD3 MX1 PCLO TNFRSF21 RPS23 PRRC2C MACF1 RPS13 MBNL1 CALM2 AFDN IFIH1
UBE2H PATJ ETV6 B2M IMMP2L ZC3HAV1 FN1 ERO1A IL6ST SLC12A2 TBL1XR1 ARHGAP5 IGF2BP2 DUSP5 ARHGAP26 SPATS2L MX2 RPS21 SH3KBP1 EIF2AK2 RTN4 RPS24 RPL28 RPS29 FNIP1
INPP4B EPSTI1 CTNNB1 AGAP1 RAB11FIP1 MYO1E RNF19A CTNNA1 WWTR1 ERBIN KRT19 HMGA1 PICALM WWC1 RPL38 CTNND1 SDC4 ASPH HIVEP2 B4GALT5 XPO1 BBX RSAD2 ABTB2 TAOK1
